LJP007 HA1E 24H-vandetanib-10
Homo sapiens, Enrichr library LINCS L1000 Chem Pert

Set type: genes differentially expressed after treatment with a drug or compound
Resource: https://clue.io/

Up-regulated or higher (79):
SERPINF1 HMGCS1 NRCAM PHIP NEBL ETV1 ZNF331 RNF144A OLFM1 CHL1 ROBO1 IL6R IGLV2-23 ATXN7L3B TM7SF2 SPON1 ATP2B1 BAD LTBP1 TMEM158 ASRGL1 CSTA CCR2 LCN2 SCPEP1
NR4A2 ASPN TPP1 TACC2 AKR1C1 NR1H2 GULP1 SELENBP1 GPNMB HERPUD1 NSDHL HLA-DQB1 ADH1B MXRA5 NELL2 C1orf115 SLC1A3 IFRD2 FOSB PPL CDH3 CHI3L1 CFB CELSR2 AKR1C2
VAMP1 RASGRP1 KRT19 GHR TTC3 ASCL1 COL4A5 FBLN1 ANOS1 PERP HCAR3 TPBG SULT1A1 CYP51A1 SLC34A2 UCP2 ZNF91 FDFT1 GAS1 PILRB BMP7 KYNU PLAAT4 SLC5A6 TRIB2
EGFL6 LXN TNFSF10 HLA-DQA1

Down-regulated or lower (74):
LDHB, KDELR3, HSP90AA1, ID3, DNAJB6, TRIB3, IGFBP3, CD99, COL4A2, FOSL1, EIF5, AKT1, GPATCH8, VAPA, SPARC, UAP1, PSMA6, SLC16A3, COL5A1, CD24, BNIP3, TGFBR2, EIF4E, PMEPA1, HPRT1,
SERPINE2, FGFR2, SLC2A1, TGFBI, CCNA2, PGK1, PRDX3, JCHAIN, PACSIN2, MRPS16, JPT1, MXRA7, SLC12A2, DCN, TM9SF3, ENO1, KRT10, SNRPB, UBE2C, TIMP3, PRDX4, SPINK1, TNS1, TYMS, FKBP11,
MARCKS, AK4, SMS, G3BP1, CXCL12, BIN1, SERPINE1, TUBA4A, GLS, XBP1, DCK, PFKP, GTF3A, KRT14, TCF4, TPM1, IGFBP4, TMED9, PGAM1, F2RL1, EPHA3, NRN1, RHOA, APOD
